Gene list: Independent Notch Lapatinib Her2 GSE62074 2
Species: Homo sapiens
Database: Enrichr library RNAseq Automatic GEO Signatures Human
Study: GSE62074
Set type: genes differentially expressed between conditions of a GEO RNA-seq study

Up-regulated or higher (249):
AADACL2, ABC14-864958H18.2, ABCA1, ABCC5, ABTB1, ABTB2, AC007192.4, AC093724.2, AC136352.1, AC244489.1, ACADSB, ACKR3, ACOX3, AGPAT2, AHRR, AKAP6, AL050303.11, AMIGO1, AMMECR1LP1, AMY2B, ANKHD1-EIF4EBP3, ANO1, AOPEP, AP003419.11, AR,
ARHGAP24, ARHGEF40, ARRB1, ART1, AS3MT, ASAH1, ASPNAT, ATG9B, ATP8B2, ATP9A, BMERB1, BMF, BPIFB1, CA11, CADM2, CALCOCO1, CASTOR3P, CBFA2T2, CBFA2T3, CBLN2, CBX3P6, CCDC144NL, CCDC188, CCNP, CDKN2B,
CDON, CEACAM5, CELSR1, CERK, CERS4, CH507-42P11.8, CLRN1, CMAHP, CMYA5, COLEC12, CPLANE1, CREBBP, CREBRF, CRIM1, CRY2, CSAD, CTBP2, CTTNBP2NL, CXADRP3, CYCSP34, CYFIP2, DCAF10, DDI1, DEGS2, DENND11,
DEPP1, DIRC3, DLX3, DUSP1, DUXAP9, EEF1B2P8, EFNA1, EGFL7, ENTPD8, F8, FAM43A, FAM53B, FOSL2, FOXN3, FURIN, FUT8, GAB2, GATA2, GCOM1, GPER1, GPR146, GPRC5A, GPSM1, GRAMD1A, GRAMD4P8,
GRM4, GRN, GRPR, GSTM3, GTF2IP1, GTF2IP4, HDC, HECTD4, HERC2P2, HERC2P3, HERC2P9, HR, HS6ST3, HSD17B3, ID3, ID4, IGFBP5, IKZF5, IL17REL, IRS2, ITGA3, ITPRID2, KB-1269D1.8, KCNH1, KLF13,
KLF5, KLHL38, KRT9, KRTAP1-3, LARGE1, LDLRAD4, LEF1, LINC03124, LRRC37A3, LRRFIP2, MAN1A1, MARF1, MATN2, MCF2L, MEGF6, MIDEAS, MLXIP, MSH4, MTCL1, MTERF4, MTSS1, MTURN, MVP, MYC, MYZAP,
N4BP2L1, NAALADL2, NACC2, NAT1, NAV3, NOL4L, NRCAM, NRIP3, NRP2, NXNL2, NXPH3, OLFM1, OR2N1P, OSBPL9, PCDH17, PCDH19, PCDHGB5, PCSK6, PIEZO1, PIK3IP1, PILRB, PLCE1, POTEF, POTEI, POTEKP,
PRKCD, PRUNE2, PSCA, PTPRU, RAB11FIP1P1, RAB30, RAB6A, RALGDS, RBL2, RGCC, RGS11, RGS2, RHBDL3, RIPK4, RNF43, RP11-108K14.8, RP11-40A7.2, RP11-433A19.2, RP11-744O11.2, RP11-755J8.1, RP3-354N19.3, RP3-425P12.4, RPSAP1, SAMD11, SCUBE2,
SEC24D, SEMA6C, SFTPA2, SGMS1, SGSM1, SH3GLB2, SHC2, SHISA2, SLC25A29, SLC2A3P2, SLC35C1, SLC7A2, SLC9A3, SMAD6, SNX33, SOCS2, SOCS3, SOX4, STAG3, STAG3L5P, STK17A, STOM, SYNE1, SYNPO2, TAOK3,
TBC1D9, TCP11L2, TLE3, TMEM101, TMEM94, TNRC18P1, TPTE2P2, TPTE2P5, TRAK1, TRMT10B, UBE2FP1, UGCG, UGT2B15, UGT2B17, UNC5B, VSTM2L, VTCN1, WNT9A, ZDHHC3, ZDHHC8, ZDHHC8BP, ZFP36L2, ZNF652, ZNF853

Down-regulated or lower (250):
LMNB1, IARS1, H3C7, UAP1, CDCA8, PAPSS2, S100A16, MARCKS, CENPU, ADCY5, KIF23, TGFB3, H2AZ1, GPC3, MAL2, TMSB4X, TRIB3, FOS, PHF19, XPOT, RAPGEF3, LGALS1, POGLUT3, ETV5, LIMCH1,
KIFC1, TNFRSF12A, MID1IP1, SLC45A3, EME1, ECT2, GAPDH, CENPE, KIF18A, SLC6A11, ACSL3, S100A14, BIRC5, HOXB3, SKA2, SLC16A9, KIF2C, CHAC1, SPRY4, NME1, GAS2L3, CBS, PEG10, ASPM, H3C8,
VAMP5, CXCR4, RP4-583P15.14, MTHFD2, RUMY4, NAV2, CDKN3, KIF20B, KIF20A, CRABP2, CDCA2, H3C11, SLC7A1, SPDL1, HJURP, RUMY3, PTTG1, DHCR24, CDK1, RPS29, SCG5, RASD1, PPEF1, UBE2T, CENPW,
SPRED1, TOP2A, DUSP4, H3C2, FABP6, CCNB2, COX8A, IGF2, ANXA1, FAM131B, SPAG5, PHLDB2, PNMT, PLSCR1, H2BC18, VSIG10L, PSAT1, H1-3, RND3, HASPIN, H3C14, AURKB, GDF15, CPE, GPSM2,
H3C15, LAD1, BUB1, CTSH, SPINK8, ASPH, CLCN1, H3C3, MUC2, SHMT2, C2CD4A, CKAP2L, SLURP1, EPB41L2, S100A6, SPNS2, NEK2, TUBA1B, ANLN, STMN1, GCHFR, DIAPH3, AC090094.1, MAPK6, CCNB1,
RACGAP1, H2BC6, PPP1R1B, CIP2A, WSB2, STEAP4, KNL1, H2BC17, TACC3, GALNT7, SLC7A11, NCAPG, ITGA5, NUP62CL, MS4A14, ABCC11, LY6E, CCNA2, TSPAN4, FANCD2, ASNS, SPRED2, CENPF, SLC39A8, RUMY1,
RHOBTB1, KIF14, CSRP1, AURKA, SLC1A5, S100A1, KPNA2, FOXM1, TRIP13, PKMYT1, H2BC9, PLAAT2, BUB1B, KCNJ12, MYCN, MUCL1, CDC25B, SLC16A14, SACK1D, PRC1, CENPA, H2BC14, TRPV4, BCHE, MGAT4A,
H2BC10, SFN, PYCR1, NEIL3, PDE4D, TPX2, H4C13, TLE6, CENPN, DEPDC1, SCD, CEP55, YBX2, PSMD5, UQCRQ, PHLDA2, TROAP, DUSP6, CDC20, LRRC31, PARM1, PHGDH, RAPGEF5, ESRRG, KIF4A,
IQGAP3, ACOX2, CRISP3, PCK2, ENPP1, TTK, SRGAP2D, ENPP3, MS4A7, AGR2, PIMREG, MKI67, HMGB2, ABCA12, CKS2, UBE2C, DLGAP5, UBE2S, EIF4EBP1, HSD17B12, GPT2, PDE4B, PCDH20, ELOVL5, TSPAN15,
HMMR, ETV4, DEPDC1B, NCAPH, KIF11, ONECUT2, SHC3, PRR11, LDLR, ST3GAL1, PLK1, TENT5C, PON2, ESPL1, CDCA3, RNF157, HHIPL2, NUSAP1, NDC80, CIT, ERRFI1, ARHGAP11A, SKA3, CNN3, CDCA7L
